Gene list: CPC008 A375 24H-mls-0454415.0001-10.0
Species: Homo sapiens
Database: Enrichr library LINCS L1000 Chem Pert
Set type: genes differentially expressed after treatment with a drug or compound
Resource: https://clue.io/

Up-regulated or higher (69):
- ADA (adenosine deaminase)
- ADAP1 (ArfGAP with dual PH domains 1)
- ADO (2-aminoethanethiol dioxygenase)
- APEH (acylaminoacyl-peptide hydrolase)
- APOBEC3A (apolipoprotein B mRNA editing enzyme catalytic subunit 3A)
- APOBEC3B (apolipoprotein B mRNA editing enzyme catalytic subunit 3B)
- APOE (apolipoprotein E)
- ARHGAP19 (Rho GTPase activating protein 19)
- ARHGEF10 (Rho guanine nucleotide exchange factor 10)
- ATP6V1F (ATPase H+ transporting V1 subunit F)
- AZGP1P1 (AZGP1 pseudogene 1)
- BIRC5 (baculoviral IAP repeat containing 5)
- C1orf56 (chromosome 1 open reading frame 56)
- CAND1 (cullin associated and neddylation dissociated 1)
- CAND2 (cullin associated and neddylation dissociated 2 (putative))
- CCND2 (cyclin D2)
- CD8B (CD8 subunit beta)
- CEP104 (centrosomal protein 104)
- CLN8 (CLN8 transmembrane ER and ERGIC protein)
- COL4A3 (collagen type IV alpha 3 chain)
- CTNNA1 (catenin alpha 1)
- CYP1A2 (cytochrome P450 family 1 subfamily A member 2)
- DENND5B (DENN domain containing 5B)
- DTNB (dystrobrevin beta)
- DUSP26 (dual specificity phosphatase 26)
- EIF4E (eukaryotic translation initiation factor 4E)
- EPS15 (epidermal growth factor receptor pathway substrate 15)
- FOXM1 (forkhead box M1)
- FPGS (folylpolyglutamate synthase)
- GAA (alpha glucosidase)
- GAS2 (growth arrest specific 2)
- GSDME (gasdermin E)
- HOOK2 (hook microtubule tethering protein 2)
- HRC (histidine rich calcium binding protein)
- HTR3A (5-hydroxytryptamine receptor 3A)
- IFT81 (intraflagellar transport 81)
- IL13RA1 (interleukin 13 receptor subunit alpha 1)
- IL16 (interleukin 16)
- IMPG1 (interphotoreceptor matrix proteoglycan 1)
- ITPK1 (inositol-tetrakisphosphate 1-kinase)
- KAT7 (lysine acetyltransferase 7)
- KERA (keratocan)
- KHDRBS3 (KH RNA binding domain containing, signal transduction associated 3)
- KHSRP (KH-type splicing regulatory protein)
- KIF15 (kinesin family member 15)
- KIF18B (kinesin family member 18B)
- KNL1 (kinetochore scaffold 1)
- MACF1 (microtubule actin crosslinking factor 1)
- MBNL1 (muscleblind like splicing regulator 1)
- MTERF4 (mitochondrial transcription termination factor 4)
- MYLK (myosin light chain kinase)
- NR4A1 (nuclear receptor subfamily 4 group A member 1)
- NRG1 (neuregulin 1)
- PAPPA2 (pappalysin 2)
- PATJ (PATJ crumbs cell polarity complex component)
- POU3F2 (POU class 3 homeobox 2)
- PRPF18 (pre-mRNA processing factor 18)
- PRY (PTPN13 like Y-linked)
- PSMA7 (proteasome 20S subunit alpha 7)
- PSMF1 (proteasome inhibitor subunit 1)
- PTK2B (protein tyrosine kinase 2 beta)
- RAD50 (RAD50 double strand break repair protein)
- RETREG2 (reticulophagy regulator family member 2)
- RPAIN (RPA interacting protein)
- SPICE1 (spindle and centriole associated protein 1)
- ST8SIA2 (ST8 alpha-N-acetyl-neuraminide alpha-2,8-sialyltransferase 2)
- TJAP1 (tight junction associated protein 1)
- TSR3 (TSR3 ribosome maturation factor)
- WASHC3 (WASH complex subunit 3)

Down-regulated or lower (126):
- BTF3 (basic transcription factor 3)
- RETREG2 (reticulophagy regulator family member 2)
- ACTC1 (actin alpha cardiac muscle 1)
- KIAA0894
- LSR (lipolysis stimulated lipoprotein receptor)
- CREB3L1 (cAMP responsive element binding protein 3 like 1)
- ATG9A (autophagy related 9A)
- ATP2B1 (ATPase plasma membrane Ca2+ transporting 1)
- CHRNG (cholinergic receptor nicotinic gamma subunit)
- PPP2R5D (protein phosphatase 2 regulatory subunit B'delta)
- TMEM97 (transmembrane protein 97)
- ANO10 (anoctamin 10)
- ARHGEF18 (Rho/Rac guanine nucleotide exchange factor 18)
- ETF1 (eukaryotic translation termination factor 1)
- LIN7A (lin-7 cell polarity scaffold A)
- BACE2 (beta-secretase 2)
- CREBBP (CREB binding lysine acetyltransferase)
- CRYGB (crystallin gamma B)
- ARHGEF17 (Rho guanine nucleotide exchange factor 17)
- KRT5 (keratin 5)
- HLA-DRA (major histocompatibility complex, class II, DR alpha)
- GGNBP2 (gametogenetin binding protein 2)
- IL27RA (interleukin 27 receptor subunit alpha)
- CHEK1 (checkpoint kinase 1)
- HMGCR (3-hydroxy-3-methylglutaryl-CoA reductase)
- IGFBP3 (insulin like growth factor binding protein 3)
- CORO1A (coronin 1A)
- PGRMC1 (progesterone receptor membrane component 1)
- CREBZF (CREB/ATF bZIP transcription factor)
- INPP1 (inositol polyphosphate-1-phosphatase)
- ALDH3B1 (aldehyde dehydrogenase 3 family member B1)
- DAPK2 (death associated protein kinase 2)
- CCDC40 (coiled-coil domain 40 molecular ruler complex subunit)
- MAPKAPK5 (MAPK activated protein kinase 5)
- FFAR2 (free fatty acid receptor 2)
- DAPK3 (death associated protein kinase 3)
- CSTF1 (cleavage stimulation factor subunit 1)
- PTMA (prothymosin alpha)
- ENPP1 (ectonucleotide pyrophosphatase/phosphodiesterase 1)
- CISD1 (CDGSH iron sulfur domain 1)
- DUSP4 (dual specificity phosphatase 4)
- SMARCA4 (SWI/SNF related BAF chromatin remodeling complex subunit ATPase 4)
- TMCO1 (transmembrane and coiled-coil domains 1)
- USP7 (ubiquitin specific peptidase 7)
- CTNNA1 (catenin alpha 1)
- E2F2 (E2F transcription factor 2)
- RAB4A (RAB4A, member RAS oncogene family)
- CDH2 (cadherin 2)
- CCHCR1 (coiled-coil alpha-helical rod protein 1)
- ARHGAP25 (Rho GTPase activating protein 25)
- CASK (calcium/calmodulin dependent serine protein kinase)
- EHMT1 (euchromatic histone lysine methyltransferase 1)
- ADSS2 (adenylosuccinate synthase 2)
- CYP51A1 (cytochrome P450 family 51 subfamily A member 1)
- ADARB1 (adenosine deaminase RNA specific B1)
- ACRV1 (acrosomal vesicle protein 1)
- CCDC33 (coiled-coil domain containing 33)
- ABCG1 (ATP binding cassette subfamily G member 1)
- OGFRL1 (opioid growth factor receptor like 1)
- CASP2 (caspase 2)
- CASP4 (caspase 4)
- GTSE1 (G2 and S-phase expressed 1)
- BCLAF1 (BCL2 associated transcription factor 1)
- BMAL1 (basic helix-loop-helix ARNT like 1)
- NBR1 (NBR1 autophagy cargo receptor)
- TNFRSF25 (TNF receptor superfamily member 25)
- ATPAF2 (ATP synthase mitochondrial F1 complex assembly factor 2)
- CDC14B (cell division cycle 14B)
- ACSBG1 (acyl-CoA synthetase bubblegum family member 1)
- CMAS (cytidine monophosphate N-acetylneuraminic acid synthetase)
- PTPN1 (protein tyrosine phosphatase non-receptor type 1)
- ABCF3 (ATP binding cassette subfamily F member 3)
- ADM (adrenomedullin)
- ACAT2 (acetyl-CoA acetyltransferase 2)
- ANK1 (ankyrin 1)
- ARHGEF40 (Rho guanine nucleotide exchange factor 40)
- ATF7IP (activating transcription factor 7 interacting protein)
- COPS8 (COP9 signalosome subunit 8)
- FAM50B (family with sequence similarity 50 member B)
- CHN2 (chimerin 2)
- EBP (EBP cholestenol delta-isomerase)
- RRP12 (ribosomal RNA processing 12 homolog)
- ADCY9 (adenylate cyclase 9)
- GFI1B (growth factor independent 1B transcriptional repressor)
- NR4A2 (nuclear receptor subfamily 4 group A member 2)
- COPS7B (COP9 signalosome subunit 7B)
- NSUN6 (NOP2/Sun RNA methyltransferase 6)
- DMWD (DM1 locus, WD repeat containing)
- WASHC4 (WASH complex subunit 4)
- SOCS2 (suppressor of cytokine signaling 2)
- TSKU (tsukushi, small leucine rich proteoglycan)
- ATP2B4 (ATPase plasma membrane Ca2+ transporting 4)
- ABR (ABR activator of RhoGEF and GTPase)
- CGGBP1 (CGG triplet repeat binding protein 1)
- CEMIP2 (cell migration inducing hyaluronidase 2)
- GAR1 (GAR1 ribonucleoprotein)
- METRN (meteorin, glial cell differentiation regulator)
- IMPDH1 (inosine monophosphate dehydrogenase 1)
- AKTIP (AKT interacting protein)
- TM4SF1 (transmembrane 4 L six family member 1)
- DCPS (decapping enzyme, scavenger)
- MAP2K2 (mitogen-activated protein kinase kinase 2)
- PPP1CC (protein phosphatase 1 catalytic subunit gamma)
- CRCT1 (cysteine rich C-terminal 1)
- XK (X-linked Kx blood group antigen, Kell and VPS13A binding protein)
- CAPRIN2 (caprin family member 2)
- APOOL (apolipoprotein O like)
- CLDN18 (claudin 18)
- CD7 (CD7 molecule)
- CASP5 (caspase 5)
- ZNF586 (zinc finger protein 586)
- CARD10 (caspase recruitment domain family member 10)
- ETS1 (ETS proto-oncogene 1, transcription factor)
- DCP1A (decapping mRNA 1A)
- ZDHHC6 (zDHHC palmitoyltransferase 6)
- NCR3 (natural cytotoxicity triggering receptor 3)
- DYRK2 (dual specificity tyrosine phosphorylation regulated kinase 2)
- PSD4 (pleckstrin and Sec7 domain containing 4)
- NSMCE4A (NSE4A component of SMC5/6 complex)
- ZNF813 (zinc finger protein 813)
- RAB11FIP2 (RAB11 family interacting protein 2)
- H2BC8 (H2B clustered histone 8)
- OXA1L (OXA1L mitochondrial inner membrane insertase)
- PIN1 (peptidylprolyl cis/trans isomerase, NIMA-interacting 1)
- EYA2 (EYA transcriptional coactivator and phosphatase 2)
- TMEM230 (transmembrane protein 230)
